Set: K562 RESMINOSTAT 100NM 24H
Species: Homo sapiens
Database: Enrichr library Sciplex Drug Perturbation Signatures 2025
Set type: genes differentially expressed after treatment with a drug or compound
Resource: https://jaspar.elixir.no/

Up-regulated or higher (500):
CD2AP UBE3C PPP3CA ASXL2 SASH1 VPS41 ZFR PHLPP1 GALNT2 NFATC2 KDELR1 CLINT1 ATP6V1D GPC5 ZRANB3 PICALM CHCHD10 GOLGB1 SFTPA2 MAGI3 MEIOB LRP12 RFWD3 AFF4 ATF6
USP3 SNX4 SLC35E3 RNF24 EPHB6 ATP6V1A EEF2 GTF2IRD1 SRGN RAD51B STRBP IARS1 PDCD11 GOLPH3L HBE1 KCTD13 UBE2E1 VPS13D EXOC4 RPL23A STX3 TBC1D20 SELENOI SFPQ NEMF
PA2G4 PRAME STYXL1 SLC25A13 EIF2AK1 ACER3 MCF2L2 SLC25A12 GIPR NUP88 SPC25 ENPP3 AGPAT1 FCHSD2 ARF1 ZNF280B LAPTM4A KIF13A KIZ CMIP CR1L CORO2A MACC1 YBX3 REL
RHOH SEPTIN6 SSH2 UBE4A TCEA1 IREB2 FBXL13 UBE2D3 EXOC6 PRKCB PRKCSH WDFY3 QKI TAOK1 LITAF INVS HM13 PRKN NFE2L2 SMC4 DIAPH3 PMM2 SETX DERL1 ADGRV1
ACSM3 OSBPL6 KIAA1958 CALR DPEP2 ITGAV GTSE1 ACSL3 GMDS MGAT5 MANBA ACOT7 HNRNPF CASK ROCK1 FGD6 TP63 PCM1 CANX XRCC5 PSMA5 ELAPOR2 PPP2R2D PLD3 FBXO28
SHTN1 GOLGA4 AP2B1 MAN1A1 CENPP ZBTB20 ANKRD28 YEATS2 N4BP2L2 PIBF1 RNF10 LGALS8 DNAJC3 BRAF STRN RFX7 CLASP2 CD46 MTDH KANSL1 BLVRB ADGRB3 CCND3 CBL GABPB2
RUNX1 SACK1A ASXL1 CCNT1 SRBD1 AZIN1 ATP2A3 GALNT10 SIK2 APLP2 PARD3 RABEP1 SPIDR MAP3K7 KLHL8 PPP1R15B ZFAND3 THOC2 FRK TLK1 GALNT15 AHCYL2 SEC24A NUCB1 TMEM131L
SIRT2 ABI2 ATP5MC3 EZR PRIM2 CDC27 GATD1 VIM AKAP11 USP6NL VASP PCDHB16 ERP44 NLRP1 UBXN7 FHIT RERE TBC1D22A MECP2 ECE1 PPIG UGGT2 MSH3 KRT18 PPIB
ENTPD4 GMCL1 EPC1 ARHGAP24 SREK1IP1 NOL10 CSNK1A1 PEAK1 TOX4 CLCN3 ABHD3 ATP13A2 WWOX MLEC COA1 RPS27A PPM1E TCERG1 SBF2 HIPK2 GALNT6 CREB3L2 MARCHF3 CLTCL1 LRRC58
KRT8 IQGAP2 CLOCK STAMBP AHCYL1 FKBP14 RPL14 BST2 EIF3A PSMD1 PRPF40A CREB1 MED15 ARHGEF2 TNRC6A PIK3C2A DMD TNIK SLC12A2 GNPAT SPPL3 NCALD FTO VAPA ATP11C
UBE2R2 BCAT1 USP24 MAP4K4 PHF3 ALOX5 STAT5B KSR1 PDSS2 CAVIN1 MTR TMPO PGPEP1 UQCRH PPIP5K2 UBE2Z GSK3B VCL MON2 DOCK8 HEATR5B RAI14 TOP6BL CENPF SOCS6
AIG1 CSNK1G2 MYLIP ERC1 BTBD9 INPP4A RNF168 FLNA FAM120B CHPT1 EXOC6B JUP ARID1B SLC25A17 PDPK1 MYO3B RPLP2 BBX APBA2 PTPN1 RBFOX2 FAM178B VEGFA TNPO3 ITGA5
NVL SNX3 VPS51 SNX9 GSTO1 WDHD1 ETFA MYL4 COP1 KLF3 NALF1 FOXP1 GABRG3 ATP6V1C1 GSE1 NSMCE2 TK1 AFDN RPS8 BAG2 TRMT112 GMPR FAM3C ALDH1A2 DHCR7
FBXW7 ANO10 SKP1 SART3 IPO9 SORBS1 CPEB4 RUBCN LAPTM4B SUGCT PTPN12 SLC7A11 JARID2 PCDH9 FAM222B TTC28 CEPT1 MDC1 PRPF40B LMNA TMEM135 UBTF MOCOS PDE7A TMEM181
HSPG2 STAT3 CHLSN TFRC KCNH2 GNGT1 ELOVL7 MAD1L1 HNRNPUL1 IQSEC2 LEPROTL1 CREB5 SLC44A5 NFRKB SMCHD1 ARG2 MICU1 SSR1 SND1 KAT6A CHEK2 MEF2A CMBL FXYD5 ANKLE2
CUL5 TDRD7 ZZZ3 NPEPPS PLEKHA5 IGSF1 HDAC9 EZH1 DLG5 DNAJC6 PPFIA1 DDHD2 DOCK2 PCCA TES TOP2A RNF4 SPTLC2 ANKIB1 ATXN2 HIBCH DOCK9 RPN1 CCS SMYD3
SEC24D GRID1 RPL36A GFPT1 SLC9A8 DNAH14 TFR2 ENOSF1 INTS7 FAM13A NIBAN1 MACROH2A1 GAB2 NSRP1 YIF1B VTI1A NCEH1 XPO4 RAP1A RALA PNPT1 HIC2 CNOT1 EIF4G3 SLC38A6
SLC22A23 SLC35D4 UBR2 KMT2D BRD7 DCAF6 GABBR1 SKIC3 UIMC1 FAU LRSAM1 SAP130 SPCS2 SEPTIN7 NFIA CD47 CD53 GTF3C1 AAK1 LARP4 PLIN3 KLHL24 CALN1 CENPK SLC25A33
NMU LRRFIP2 CPED1 STIM1 TRIM33 ZNF346 TBC1D14 BSDC1 BRI3BP HELZ ARHGEF3 ENOX2 RPL15 SAMD4A HERC1 OXSR1 TSC22D4 ERP29 BABAM2 ATM RAB5A BICD1 TET3 RORA FBXL17
EHBP1 SRPK2 GATAD2A FNDC3B COPA WDR59 DNAJC1 KPNB1 BRWD3 MAP2K1 UQCC1 SDC3 ADAMTS14 DCAF7 HDLBP ABCC5 SORCS1 SEL1L3 UBAC1 P4HB PHKA2 RPL23 POC5 NSD3 FN1

Down-regulated or lower (500):
AARS1, ACACA, ACSL4, ACSS2, ACTN4, ACVR1, ACYP2, ADIPOR2, ADNP, AFG1L, AFMID, AGPAT3, AHCTF1, AKAP9, AKT2, ANGPT1, ANK1, ANK3, ANKRD13A, ANTXR2, APRT, ARHGAP15, ARID1A, ARID4A, ARID4B,
ARIH2, ARL15, ARL8B, ASH1L, ASH2L, ASPM, ATAD3B, ATF7IP, ATF7IP2, ATG7, ATP2A2, ATP2B1, ATRN, ATXN7L1, BAZ1A, BCAS3, BCL2L1, BMPR2, BRCA1, BRD4, BTBD1, BTBD7, BUB1, BZW2, CA8,
CAB39, CADM2, CAPNS1, CAPZA1, CASP8AP2, CCM2, CCT6A, CDCP1, CDK19, CDKAL1, CDYL, CELF1, CENPC, CENPE, CEP170, CEP295, CFAP161, CHCHD2, CHCHD3, CHD4, CHST11, CLIC4, CLIP1, CLPTM1, CMC4,
CMPK1, CNST, COASY, CRADD, CREB3L1, CRKL, CS, CSE1L, CSMD1, CTBP2, CTNNB1, CTPS1, CTSC, CUX1, DAZAP1, DCTN4, DDI2, DDX46, DECR1, DENND1A, DHDDS, DIAPH1, DIS3L2, DLGAP3, DNA2,
DNAH8, DNAJC2, DNAJC5, DNM2, DRC8, DSTYK, ECPAS, EEA1, EGLN1, EIF2B3, EIF3I, EIF3M, EIF4G1, EIF5AL1, ELF2, ELOF1, EMC8, EML2, EML4, EMP3, EP300, EPC2, EPRS1, ERI3, EVL,
EXT1, EZH2, FAF1, FAM241A, FANCC, FANCI, FBXL20, FDFT1, FDPS, FKBP5, FRRS1, FTH1, FYCO1, GALK2, GAPVD1, GART, GBE1, GCLM, GGNBP2, GLMN, GNB1, GNPDA1, GON4L, GPBP1L1, GSPT1,
H2AC6, H3-3B, HBZ, HECTD4, HMGA1, HMGCS1, HNRNPU, HOMER1, HPCAL1, HS2ST1, HSP90AA1, HSP90AB1, HSPA9, HSPD1, HUWE1, HYOU1, IGF2BP3, IGF2R, ILF3, ILRUN, IMMP2L, INO80, IP6K1, IST1, JMJD1C,
KCMF1, KCTD11, KDM5A, KDM5B, KIAA0319L, KIDINS220, KIF20B, KLHL22, KNTC1, KTN1, LARP4B, LATS1, LBR, LCORL, LDLR, LIMS1, LIN28B, LRRC8B, LUC7L3, LYRM4, MACF1, MAN1A2, MAP3K4, MAP4, MAP4K3,
MARCHF6, MARK3, MAST2, MAST4, MBOAT2, MBOAT7, MCU, MDM2, MECR, MED27, MEIS2, MFSD2B, MGA, MIB1, MKI67, MKNK1, MMAB, MRPL48, MRPS18B, MRTFA, MTG2, MTMR1, MYCBP2, MYEOV, MYO19,
MYO1D, NACA, NAP1L1, NCOA1, NCOA3, NCOA4, NDFIP1, NDUFA10, NDUFS5, NF1, NFAT5, NIPBL, NLN, NOL9, NOP58, NPLOC4, NPRL3, NR6A1, NRDC, NRF1, NSD2, NUCKS1, NUMB, NUP155, NUP160,
NUP98, ODF2, OPA3, OSBPL3, OSBPL8, OTUD4, PAN3, PANK3, PARN, PARVB, PCMT1, PDE3B, PDLIM5, PDXK, PDZD8, PHACTR2, PHACTR4, PHC3, PHF12, PHF14, PHF20, PHIP, PHKB, PHTF2, PIP4K2A,
PIP5K1B, PKP4, PLCL1, PLEKHM2, PLEKHM3, PLOD1, PMS1, POGZ, POLK, POM121C, PPA2, PPIL2, PPM1G, PPP6R2, PRELID2, PRKCA, PRKRIP1, PRMT3, PRR11, PRR14L, PSMD14, PTP4A2, PTPN7, PTPRA, PUM1,
PXDN, QSER1, R3HDM1, RAB2A, RAB6A, RAD18, RANBP9, RAPGEF2, RB1CC1, RBL1, RBM15, RBM19, RBM39, RBPJ, RC3H1, RCOR1, RDH11, REV3L, RHAG, RHEB, RINT1, RLF, RNF111, RNF115, RNF169,
RNF38, RPF2, RPL18, RPL30, RPL37, RPS10, RPS11, RPS12, RPS2, RPS6KA5, RPS6KC1, RPS7, RRP1B, S100PBP, SAFB, SAMD4B, SAMSN1, SATB2, SCAI, SCARB1, SCD, SCFD2, SDHB, SEC31A, SENP5,
SERINC5, SERPINA2, SETD2, SF3A3, SFSWAP, SGMS1, SH2B3, SIL1, SIPA1L1, SIRT1, SIRT7, SLC19A1, SLC20A2, SLC25A16, SLC25A21, SLC25A37, SLC35F5, SLC39A11, SLC6A8, SLC9A7, SMG1, SNRPA1, SORT1, SOS1, SPAST,
SPRED2, SPTA1, SPTBN1, SQLE, SREBF2, SRRM1, SRRM2, SRSF11, SRSF4, SSBP3, ST3GAL2, ST6GAL1, STAG2, STAU1, STT3B, SUMF1, SUMF2, SZRD1, TACC3, TADA3, TAF15, TAF2, TANGO2, TANGO6, TAOK3,
TAPBP, TASOR2, TBC1D5, TENM1, TET2, TFB1M, TFCP2, TFF1, TFPI, TGFB1, THADA, THRAP3, TIAL1, TIAM2, TICRR, TIMM17A, TM9SF4, TMBIM6, TMC6, TMEM131, TMOD3, TNPO2, TOMM20, TPM3, TRAK1,
TRAPPC10, TRAPPC12, TRAPPC8, TRIM24, TRIM56, TSC22D2, TSEN2, TSLIG1, TTC21B, TTC27, TTC7B, TUFM, TYW1, TYW1B, UBE2D2, UBE2G2, UBE2J2, UBE2L3, UBE3A, UBE4B, UBN2, UBR3, UBR4, UBXN2A, UCHL5,
UCK2, UGCG, UPF2, URB1, USP15, USP20, USP25, USP32, USP34, USP48, UTP20, UTP6, VEGFB, VHL, VKORC1L1, VPS13C, VPS26A, VPS35, WDR33, WDR43, WDR45, WDR7, WDR70, WNK1, WSB1,
WTAP, WWC2, XIAP, XPO6, XYLB, YARS1, YWHAE, YY1, ZBTB38, ZBTB5, ZC3H13, ZC3HC1, ZEB2, ZFC3H1, ZKSCAN1, ZMYM2, ZMYND8, ZNF106, ZNF207, ZNF292, ZNF518A, ZNF609, ZNF611, ZNRF2, ZSCAN5A
